Organism: Homo sapiens
Source: Enrichr library LINCS L1000 Chem Pert
Set type: genes differentially expressed after treatment with a drug or compound
Resource: https://clue.io/

Up-regulated or higher (19):
ARHGAP19, ASMTL, KNL1, HSPA13, OTOF, KIF5B, CCKBR, POU3F2, BRCA2, KCNK7, HNRNPD, CAND1, CTBP2, APEH, CTDSPL, IGF2BP2, OGT, KIF15, CD28

Down-regulated or lower (51):
- BACE2 (beta-secretase 2)
- HMGCR (3-hydroxy-3-methylglutaryl-CoA reductase)
- ATP2A3 (ATPase sarcoplasmic/endoplasmic reticulum Ca2+ transporting 3)
- NALF2 (NALCN channel auxiliary factor 2)
- OXA1L (OXA1L mitochondrial inner membrane insertase)
- CALR (calreticulin)
- C6orf62 (chromosome 6 open reading frame 62)
- ABCA1 (ATP binding cassette subfamily A member 1)
- BTD (biotinidase)
- GATA4 (GATA binding protein 4)
- DCP1A (decapping mRNA 1A)
- CASP1 (caspase 1)
- CIB2 (calcium and integrin binding family member 2)
- CCL4 (C-C motif chemokine ligand 4)
- ATXN10 (ataxin 10)
- C2CD2 (C2 calcium dependent domain containing 2)
- LSR (lipolysis stimulated lipoprotein receptor)
- BIRC3 (baculoviral IAP repeat containing 3)
- CARD10 (caspase recruitment domain family member 10)
- ESR1 (estrogen receptor 1)
- MBOAT7 (membrane bound acylglycerophosphatidylinositol O-acyltransferase MBOAT7)
- GABRQ (gamma-aminobutyric acid type A receptor subunit theta)
- CILP (cartilage intermediate layer protein)
- CXCR3 (C-X-C motif chemokine receptor 3)
- ARID4B (AT-rich interaction domain 4B)
- COPS7B (COP9 signalosome subunit 7B)
- CSF2RA (colony stimulating factor 2 receptor subunit alpha)
- KBTBD2 (kelch repeat and BTB domain containing 2)
- CNTLN (centlein)
- CCDC40 (coiled-coil domain 40 molecular ruler complex subunit)
- RPA1 (replication protein A1)
- ATP5MG (ATP synthase membrane subunit g)
- TAX1BP1 (Tax1 binding protein 1)
- CYP1A1 (cytochrome P450 family 1 subfamily A member 1)
- CPNE3 (copine 3)
- ITGB3BP (integrin subunit beta 3 binding protein)
- COPS8 (COP9 signalosome subunit 8)
- DMP1 (dentin matrix acidic phosphoprotein 1)
- RREB1 (ras responsive element binding protein 1)
- FAM131A (family with sequence similarity 131 member A)
- CACNB2 (calcium voltage-gated channel auxiliary subunit beta 2)
- ADSS2 (adenylosuccinate synthase 2)
- CHN2 (chimerin 2)
- HOXB8 (homeobox B8)
- ARHGEF18 (Rho/Rac guanine nucleotide exchange factor 18)
- MAPKAPK5 (MAPK activated protein kinase 5)
- WIPI1 (WD repeat domain, phosphoinositide interacting 1)
- RAB11B (RAB11B, member RAS oncogene family)
- NPEPL1 (aminopeptidase like 1)
- BCAT1 (branched chain amino acid transaminase 1)
- REEP4 (receptor accessory protein 4)

Gene set: CPD001 MCF7 6H-methylergometrine maleate-10.0
